Organism: Homo sapiens
Source: Enrichr library LINCS L1000 Chem Pert
Set type: genes differentially expressed after treatment with a drug or compound
Resource: https://clue.io/

Up-regulated or higher (50):
- ALDH3A1 (aldehyde dehydrogenase 3 family member A1)
- ALDH3A2 (aldehyde dehydrogenase 3 family member A2)
- APBA1 (amyloid beta precursor protein binding family A member 1)
- ASB8 (ankyrin repeat and SOCS box containing 8)
- BEX4 (brain expressed X-linked 4)
- CA14 (carbonic anhydrase 14)
- CD47 (CD47 molecule)
- COL2A1 (collagen type II alpha 1 chain)
- CRTAP (cartilage associated protein)
- DAXX (death domain associated protein)
- ERG (ETS transcription factor ERG)
- ERG28 (ergosterol biosynthesis 28 homolog)
- FFAR2 (free fatty acid receptor 2)
- ITIH3 (inter-alpha-trypsin inhibitor heavy chain 3)
- JMJD7 (jumonji domain containing 7)
- NPEPL1 (aminopeptidase like 1)
- NQO2 (N-ribosyldihydronicotinamide:quinone dehydrogenase 2)
- PLXNA1 (plexin A1)
- PODXL (podocalyxin like)
- PRX (periaxin)
- RAB31 (RAB31, member RAS oncogene family)
- REEP4 (receptor accessory protein 4)
- RFPL2 (ret finger protein like 2)
- RFX1 (regulatory factor X1)
- RGS5 (regulator of G protein signaling 5)
- RIMS2 (regulating synaptic membrane exocytosis 2)
- RPA1 (replication protein A1)
- RPL18 (ribosomal protein L18)
- RREB1 (ras responsive element binding protein 1)
- SERPINB13 (serpin family B member 13)
- SIKE1 (suppressor of IKBKE 1)
- SLC22A1 (solute carrier family 22 member 1)
- SLC30A10 (solute carrier family 30 member 10)
- SLC3A2 (solute carrier family 3 member 2)
- SMAD3 (SMAD family member 3)
- SOD2 (superoxide dismutase 2)
- SOX11 (SRY-box transcription factor 11)
- SPINK2 (serine peptidase inhibitor Kazal type 2)
- SQLE (squalene epoxidase)
- SSTR3 (somatostatin receptor 3)
- TALDO1 (transaldolase 1)
- TANC2 (tetratricopeptide repeat, ankyrin repeat and coiled-coil containing 2)
- ZNF93 (zinc finger protein 93)
- ZNHIT1 (zinc finger HIT-type containing 1)
- ZNRF4 (zinc and ring finger 4)
- ZRSR2 (zinc finger CCCH-type, RNA binding motif and serine/arginine rich 2)
- ZSCAN12 (zinc finger and SCAN domain containing 12)
- ZSCAN16 (zinc finger and SCAN domain containing 16)
- ZYX (zyxin)
- ZZEF1 (zinc finger ZZ-type and EF-hand domain containing 1)

Down-regulated or lower (33):
ZWILCH, DOCK2, MOG, ABI3BP, CDKN1A, NAV2, ZSCAN2, ANXA2P2, AMZ2, TENT4A, ZWINT, AMT, ZSCAN5A, CIB2, SKP1, MMP1, DNTTIP2, AAK1, ATP2C1, FLT1, DSG2, ZXDC, PPP2R5D, ZSCAN18, INF2,
GART, ZXDB, ZSWIM1, AKAP13, NAXD, ANXA2P1, TARBP1, BCAT1

Set: CPC010 VCAP 24H-BRD-K06217810-10.0
